Organism: Mus musculus
Source: KEA3, kinase perturbations GEO library
Content: genes that change after a single kinase is perturbed (GEO study)

Genes (284):
Ccn2, Aldh1a1, Aldh1a2, Ccn3, Bicc1, Tnfrsf12a, Sqstm1, Lox, Sap30, Nnat, Rps23, Sec14l1, Gclm, Rps16-ps2, Col4a1, Stmp1, Selenop, Xist, Plod2, Tceal9, Gm8615, Palld, B4galt1, Mdh2, Pacsin2,
Gnpda1, LOC100505088, Tor4a, Tmbim6, Fhl1, Mid1ip1, Pmepa1, Il33, Dcxr, Gask1b, Igfbp6, Lbp, Islr, Ndfip1, C3, Rps26, Tmeff2, Cstb, Actn4, Snrpg, S100a6, Macroh2a1, Ren1, Arhgdib, Ecm1,
Igf2, Rpl17-ps10, H6pd, Atp1b1, Rhob, Ndufa1, Fn1, Dcn, Igfbp3, Gas6, Ubr5, Coxfa4, Nbl1, Lum, Rpl36al, Id3, Htra1, Ermp1, Dkk3, Fbln7, Cdc42ep1, Cox6c, Rras2, Hacd3, 3930401B19Rik,
Crip2, F11r, Igf1, Lgals1, Man2b1, Oaz1-ps, Ctsd, Rps29, Tmem98, Cd200, Hsp90aa1, Arpc1b, Col4a5, H2-T23, Lpl, 1200016E24RIK, Podxl, S100a16, Btg2, Tmem119, Timp3, Lrp10, Pbxip1, Tmem132a, Stard10,
Cox19, Rpl34, Rpl7a, Rps7, Ctla2a, Smdt1, Serpine2, Id1, Plce1, Rhoc, Tes, Rspo1, B230219D22Rik, Uqcr11, Ptprf, Atp5f1d, Ptgs1, Malat1, Pdpn, Rnf130, Dag1, Gabarapl1, Rhou, Saa3, Cavin2,
Cd34, Mvb12a, Sat1, Stk26, Hacd4, Ucp2, Tmem176b, Grina, Dnaja1, Zyx, Hoxa5, Masp1, Clic4, Cyp1b1, Ezr, Bst2, Pcyox1, Ltbp3, S100a11, Add3, Ugt1a10, Tacc2, Chchd2l2, Bex3, Gstm2,
Rnf181, Fmo1, Snta1, Oaz1, Nherf1, Akap12, Pgrmc1, C1s1, Gm7334, Ankrd13c, Ptgis, Igfbp4, Ccdc80, Amotl2, Yaf2, Gpi1, Mmd, Ubr4, Prss12, Tmsb4x, Rps5, Bnc1, Upk3b, Bsg, Igfbp2,
Tgm2, Slc16a1, Laptm4b, Sfrp1, Rps14, Nfkbia, Tmem45a, Plat, Wnt4, Olfml2b, Tpd52, Slc48a1, Gng5, Prg4, Senp3, Cav1, Rbp1, Ogn, Shisa5, Gsn, Por, Rpl38, Ndufa8, Cxcl12, Arhgef5,
Anxa1, Rere, Ctsl, Cox6a1, Mfap5, Gpm6a, Akt1, Myrf, Arln, H19, Tgfb3, Anxa3, Syne2, Ephx2, Tm4sf1, Tsc22d1, Vmp1, Ahcyl1, Phc2, Cd151, Loxl1, Gata6, Dhrs3, Cox14, Rab18,
Cldn15, Psma2, Slc25a3, Cxcl15, Hspb1, Fis1, Micos10, Col4a2, 6720475J19Rik, Rpl26, E430024C06RIK, Tmem176a, Alad, Ndufa6, Fth1, St6gal1, Grb10, Mgst1, Isyna1, Zfp385a, Dynll2, Ier3, Sptbn1, 1200015M12Rik, Npc2,
Mxra8, Lgals3, Jup, Vamp8, Vcp, Laptm4a, Rpl3, Klf9, Cd81, Wt1, Kcnab1, Prdx1, Crip1, Spon2, Slc43a3, Ldhb, Crabp2, Kdr, Serpinb6b, Gsta4, Cacnb3, Mtss1, Ninj1, Eef2, Emb,
Inmt, Dap, Gpam, Angptl7, Rps4l, Iscu, Gas1, S100a10, Mgp

Set: AKT1 KO MOUSE GSE2746 SAMPLE 223
